Organism: Homo sapiens
Source: Enrichr library MCF7 Perturbations from GEO
Set type: genes differentially expressed in MCF7 cells after a perturbation
Resource: http://www.ncbi.nlm.nih.gov/geo/

Up-regulated or higher (355):
CYP1A1, C11orf96, CYSRT1, GBP2, HCK, KBTBD8, C1orf52, JAZF1, ICAM1, HOXC13, RSL1D1, PBX4, IL32, PSG9, MATCAP2, TXNIP, H1-2, H2AC11, CAP2, LOC100130360, TSPAN4, CDC73, PKIB, TIPARP, LOC338620,
KIF14, TFAP2C, SCNN1B, CENPA, H2BC11, RPS19BP1, SLC9A8, PLS1, CDKN3, SLC22A4, GDAP1, FRMD3, CYP26B1, CTNNAL1, LIMA1, HEY2, AMD1, BATF, ID1, CCT6A3P, KIF18A, PXK, MED24, C8orf88, TRPC1,
RBM24, ZBTB21, WDR43, EPHA2, SNHG11, MCRIP2, FIGN, AEN, PLA2G4C, ARC, AJUBA, PEX13, MACC1, SCHIP1, SNAI1, PMAIP1, LOC440982, UBR1, TPD52L1, PIM3, HSCB, ZNF750, ELOVL2, TFPI2, DDB2,
ZNF654, CCN2, APOLD1, PGR, LOC100289026, TJP3, THAP9, SPOCK1, SYTL4, WASHC4, CHD9, SH3BGR, SARNP, GADD45B, SLITRK4, USP31, UAP1L1, GBP1, CITED4, HMMR, SLC7A5, CARD8-AS1, TAGLN, FGD3, RBP7,
TRIM47, CCDC88C, SERPINB9, H2AC7, LIG4, LOC100288320, MYADM, CFAP300, SERTAD4-AS1, SGPP1, LOC158402, LYRM1, MN1, RRP15, H4C8, CCN5, ANXA9, FREM2, ISG20, ELP3, STX1A, EHD1, PCP4, SIRT4, IFFO2,
ZNF711, HRAS, SETBP1, CERS6, NUP35, RFESD, IL6, BIRC3, RET, YRDC, CCNYL1, FOS, LOC653602, LOC100505730, WNT4, TGFA, SERPINA5, PLS3, ZNF462, FOXC1, CENPE, KLF4, LOC100505731, IGFBP4, GPNMB,
GREB1, FNDC3B, LEAP2, BEX5, PPM1E, ATP13A3, IGSF5, SYNGR3, CHST7, DNAJC12, KLHL13, MITF, NR1D2, NPR3, GRHL1, CA2, CRYBG3, BLVRB, SNX16, ARRDC4, CSRP2, WHAMM, LINC00886, LOC100507455, HS6ST2,
ZIC2, PRKXP1, ITGA6, ODC1, YTHDC1, QPCT, CDKN2AIP, GCLM, KRT13, NUDT16L1, H4C15, RGS22, MYB, TP53I3, LRRC58, H3C10, C3, S100A9, CHPT1, LINC01213, SULT2B1, DLGAP5, TNFRSF12A, CUEDC1, SNAPC1,
KLK10, CCN1, SGK1, CLK1, SACK1D, RHPN2, ID2, PREX1, DMRT2, LINC01588, DMKN, POC1B, HK1, LINC01016, PSMB9, FHL2, IRS2, MAP3K14, SERTAD2, ID4, ERP27, LOC100506979, DIO1, LAMB1, MATN3,
ADM, ZSWIM6, ACTG2, MTLN, LOC100505794, LOC100507025, KCNN4, PTBP2, COXFA4L3, SLC22A5, OVOL2, UGT2B15, NECAB1, FOXI1, TUBB2B, CYP24A1, AP1S3, REEP1, S100A8, RASSF3, NRIP1, HOOK1, VXN, KLF10, SLC29A3,
SCNN1G, SLC29A1, PGM1, RERG, ANLN, RHOD, GALNT4, PCDH8, RGCC, H3C2, KDM7A, SLFN5, OVOL1, IL6ST, WBP4, TNFAIP3, TYW5, SYNE3, HEG1, SULF1, SLC41A2, C6orf52, KLK11, LOC100506098, SLC26A2,
ZNG1F, RAB33A, TMPRSS3, NCEH1, AREG, DOK7, FBXW10, PHLDA1, ARHGAP36, ZNF850, MIR22HG, EDN1, NHERF1, COL12A1, SNHG15, SLC47A1, EMC9, KIF20A, CDC20, LIF, FKBP4, VEGFC, LOC100508342, CLDN1, STK17B,
ZNF280C, RELB, UBD, OR7E14P, LSMEM1, LCA5L, HIGD1A, MICOS10, DLX3, PGLYRP2, HCFC2, TPRN, GPR65, ECI1, PPM1K, AP1B1, KMO, ANKRD2, FAM43A, RTN4RL1, DLK2, UBE2S, COTL1, GBE1, SOX9,
H2BC17, CCNA1, FAM169A, CRIP1, TRIT1, RUMY4, PSPC1, LOC100510093, DNAJC25, PPP1R10, H1-6, THUMPD2, IRF7, HLF, NPY1R, CXCL12, MAFF, RLN2, ANXA6, H2BC4, MSRB3, DHRS3, NFKBIE, IL17RB, NCAPG,
ATP6V1C2, DLX2, AOC2, CIART, KCNK6

Down-regulated or lower (244):
KLHDC7B, DHRS1, PLXND1, PRR5-ARHGAP8, FAM217B, EFHC1, MXI1, IRX5, TIMP2, GALNT11, BLNK, NIPSNAP3A, NELL2, UGT1A10, TSHZ1, SGCG, PSCA, SLC35C1, NDC1, FANCL, LMBR1, DDIT4, MYO1B, MSRB1, PSD3,
MTIF2, PCDH10, MSMO1, WASHC5, RAB5B, CSTA, TRIP13, UBL7, EVL, SUMF1, ALDH3B2, TUBB, EDEM2, TNFAIP8, RAB27B, PLK2, HNRNPA1, UGT1A6, FUT8, MPZL2, DPYSL2, AQP11, SACK1B, TRIB2, BRD3OS,
ZNF514, SCUBE2, RTL8C, GLB1, NRBP2, SALL4, ZNF565, RAB40B, GET1, ST8SIA4, BPGM, TRIM45, EIF4EBP1, CCDC83, ZNF275, ALDH5A1, NQO2, ZNF394, ARL15, C8orf82, KIF28P, COMMD9, CRTAP, NAGA, NAGPA,
DROSHA, CTPS2, FAM114A1, ZNF879, PDLIM1, UPK1A, TRMT61B, TGFBI, ZSCAN16, ZNF581, LIAT1, IFT70B, EMB, AKR1C1, ZNF304, SCCPDH, ADAM2, ZNF766, PCDHB16, ARSG, RBL2, TNFRSF11B, ALAD, EEF2K, LRP8,
ZNF232, DENND11, NUDT2, ACKR3, TIMP3, POLR2J2, PTGFRN, PBX1, TRPT1, IL1R1, PIR, MAGED1, MORC2, ZBTB9, FNDC10, TRMT2B, HCAR3, ATG14, NAA40, LGALS3BP, LOC100507153, ACAA2, SNRPA, MME, LOC729680,
SBK1, TMEM150C, LOC100507625, GALNT6, ZNF32, CALCOCO1, XPOT, SDHAP2, APOD, TM7SF2, FADS1, PCDHB14, TUBB3, CDKN2B, BEX4, LOC284379, GPR137B, FANCI, MTMR4, ATP9A, LXN, TMEM14A, TBCB, ARHGAP18, ITGB6,
BDH1, OLMALINC, INSIG1, TNFRSF21, LOC100288985, CCZ1B, LOC100510649, SSBP4, EFNA4, SFN, ZNF195, PCDHB10, LOC100506100, SH3GLB2, DNASE2, LYN, PRKX, AMIGO2, PPIP5K2, GRHL3, TFPI, SCD, CEACAM6, CCNG2, SGMS1,
LYPD3, SPIN2B, ST6GALNAC2, NOA1, CBS, DNAJC22, AKR1C2, UCP2, MIMS2, MBD4, PCDHGA4, APEX1, TCF19, SLC7A11, GFRA1, CPA6, RUSC1-AS1, SYTL2, SQLE, PCDHB2, SEMA5A, CAV1, STC1, DNASE1L1, TMEM97,
LOC100506162, TUBA1C, MALRD1, ERMP1, AP2M1, KDELR3, FKBP9, GALNT12, KIAA1143, SPC25, TUBA1A, BAK1, IFT20, LOC90768, UBAC1, NTAQ1, CRYZ, TMTC4, DANCR, IDH1, VMP1, MATN2, AKR1C3, APBB2, RFX5,
CANT1, HSPA8, TUBA1B, ROBO1, UGT1A8, PABIR2, QARS, SNAI2, AIF1L, TUBB4B, TSEN34, RAB9B, ZDHHC7, FAM174A, TYW3, NR1H2, ZNF512, HDHD3, ACAD11

Gene set: estradiol and cycloheximide GSE8597 mcf7:56
Study: GSE8597
